Increased/decreased drug resistance in KATO III, AZD4547 100 nM
Homo sapiens, BioGRID ORCS

Hit genes with a significant negative MAGeCK score show increased sensitivity to FGFR inhibition through AZD4547 upon KO|Hit genes with a significant positive MAGeCK score show increased resistance to FGFR inhibition through AZD4547 upon KO

Cells: KATO III (Cancer Cell Line)
Setup: Drug Exposure, 14 Days, AZD4547 100 nM
Phenotype: response to chemicals
Library: Human Lentiviral sgRNA Library - Kinases (CRISPRn, knockout, Cas9)
Format: Pool, positive and negative selection
Genes scored: 507
Analysis: MaGeCK
Hit criterion: Score.2 (FDR) < 0.05 OR Score.4 (FDR) < 0.05
Study: Chen J (2019), PMID 31076567

Hits (20):
- ILK (integrin linked kinase): MAGeCK neg score 8.29e-11
- ERBB2 (erb-b2 receptor tyrosine kinase 2): MAGeCK neg score 1.11e-10
- CDK13 (cyclin dependent kinase 13): MAGeCK neg score 2.77e-07
- EGFR (epidermal growth factor receptor): MAGeCK neg score 3.18e-07
- PRKDC (protein kinase, DNA-activated, catalytic subunit): MAGeCK neg score 5.51e-07
- CHEK1 (checkpoint kinase 1): MAGeCK neg score 2.15e-06
- EIF2AK3 (eukaryotic translation initiation factor 2 alpha kinase 3): MAGeCK neg score 3.4e-06
- MARK2 (microtubule affinity regulating kinase 2): MAGeCK neg score 8.13e-06
- PLK1 (polo like kinase 1): MAGeCK neg score 4.5e-05
- TLK2 (tousled like kinase 2): MAGeCK neg score 4.7e-05
- WEE1 (WEE1 G2 checkpoint kinase): MAGeCK neg score 0.000173
- SMG1 (SMG1 nonsense mediated mRNA decay associated PI3K related kinase): MAGeCK neg score 0.000189
- NLK (nemo like kinase): MAGeCK neg score 0.000199
- SRC (SRC proto-oncogene, non-receptor tyrosine kinase): MAGeCK neg score 0.000212
- MAPK3 (mitogen-activated protein kinase 3): MAGeCK neg score 0.000231
- RPS6KB2 (ribosomal protein S6 kinase B2): MAGeCK neg score 0.000241
- PLK4 (polo like kinase 4): MAGeCK neg score 0.000407
- CDK9 (cyclin dependent kinase 9): MAGeCK neg score 0.000481
- ROCK2 (Rho associated coiled-coil containing protein kinase 2): MAGeCK neg score 0.565
- CSK (C-terminal Src kinase): MAGeCK neg score 1
